Gene set: Amlodipine
Species: Homo sapiens
Database: Enrichr library LINCS L1000 Chem Pert Consensus Sigs
Set type: genes differentially expressed after treatment with a drug or compound
Resource: https://maayanlab.cloud/sigcom-lincs/#/Download

Up-regulated or higher (247):
CTSK EIF4EBP1 BARD1 CRYL1 HMOX1 CETN2 PITX1 QPRT GALE HMGCS1 GNPDA1 DPYSL2 FASN HS3ST2 RANBP1 CLGN ACP5 MMP1 PAQR4 INSIG1 IDI1 MARCKS FTH1 ENC1 PRDX4
MYO1D ME1 CPVL CLEC10A GINS2 DPP4 WASHC4 MDFIC SMPDL3A OSBPL8 TIAM1 RDH11 PHGDH EBP DLK1 THBS1 EPS8 IFIT1 PLAU CAMK2N1 PPP3CA PPARG TF TM7SF2 BHLHE40
NPC2 DHCR7 SLC7A7 CEACAM6 MUC5AC GPX4 CLCA1 CSTB ABHD3 SLC31A1 TFF3 CDKN1C LGALS2 MVD CLEC7A IFITM1 NEU1 PNPLA3 LTF TRIM2 TOX3 LAPTM4B SPINK1 LCN2 ACAT2
CA2 S100P NUPR1 RRM2 INHBA MAPK6 SLC38A6 ELOVL5 HMGB2 MCM6 RBM47 TMEM123 ACLY ALDOC ABCC3 NRGN MGST3 MARCKSL1 IFI6 GPX2 TBX3 CD48 PKM ISG15 LYZ
CAPG HSD17B7 AURKB FADS2 ALDH1A1 MUC4 PRG2 GCHFR DHRS9 HMGA2 HPRT1 HK2 CYP1B1 SPTSSA AK4 GINS1 ERG28 ELOVL6 GLRX RAB20 CCNE2 MMD TMEM97 KRT20 LGALS3
ACSL3 CDC45 PHLDA2 CHN2 SLC16A6 CD52 HNMT SLC29A2 ALDOA COL11A1 OLFM4 PSMA6 HERPUD1 SQLE GMDS SERINC5 TRAPPC2L NQO1 PPP2R3C MRS2 HMGCR ID2 LTBP1 SC5D GSTO1
FAM162A DUSP6 FOXA2 NINJ2 MLPH PLIN2 CKS2 GALNT1 GDI2 MAT2B POLR3K TSPAN8 TMSB15A FST TCN1 CEACAM5 SFRP4 PEG3 LGR4 CENPU PDGFRA SPINK4 FADS1 COMP MSMO1
FZD5 OAZ1 SNRPG DAPK1 EVI2A RRAGD MSMB DDIT4 CDCA4 IDH1 GREM1 MAP7 LIPA ATP9A NSDHL RPA3 PCYT2 HNRNPF AMDHD2 PGD PRKAR2B SH3BGRL TFRC UAP1L1 CARHSP1
PLK1 FABP1 LGALS1 TPSB2 HMGB3 GPNMB MMP11 CHP1 FDPS POLE2 SCARB1 LDLR TCF21 AGR2 TMT1A CNIH3 SCML1 CDKN3 GALNT6 GAPDH RAB31 CBFB PTGES3 LSS CYP51A1
TPSAB1 MEX3D HSPA8 NUSAP1 CLC CHKA IGFBP5 MDK DHCR24 SREBF2 RNASE1 FDFT1 IMPA2 CPA3 COL10A1 PGK1 PIR SQSTM1 SCD SREBF1 PLAC8 CRISP3

Down-regulated or lower (244):
TSPAN7, RASA4, ALCAM, AIM2, SDC3, TFPI2, FMO1, PTGER4, CLDN10, TARBP1, CLU, TRIP6, GBP2, PNMA2, ASS1, CYP2E1, TRAPPC3, FOSB, RBCK1, NELL2, ITPRID2, MT1F, TRIM22, BTG3, PLAGL1,
GNL2, DNAJB2, RELB, SH2D2A, TUBB2B, CD38, SPOP, YTHDC2, USP47, SNAP25, CCN1, CX3CL1, ARHGAP29, COL9A2, AQP3, DDB2, BTG2, AQP1, FMO2, DBN1, ITM2A, MSX1, IL32, KLK10, LY75,
ZNF337, CDK7, ADA, RCAN1, SLC25A4, RRAS2, CTSW, TNFRSF10B, MT1X, SESN1, ADH1B, MT1HL1, MFAP3L, DROSHA, KRT5, PIP, NFAT5, INA, PLPP1, LRP10, PTH2R, OGT, MN1, ERBB2, STC2,
SERPINB2, FHL1, ITGA3, SLC22A5, VAMP1, KLHL21, AOX1, LSM5, CXCL5, ADARB1, AXL, RTN1, MT1E, RBM34, MRPS2, OFD1, OLFM1, EHD3, AMOTL2, PLK2, CX3CR1, PDLIM2, PPL, NBR1, CDKN1A,
SLPI, PNISR, CDH6, NFS1, CLIC5, NR3C1, LIMS2, NKG7, TUFT1, CDH2, TIMM17B, TBC1D9B, LUC7L3, ABCG1, DCLK1, INPP1, PLSCR3, CHRDL1, CD200, GNA14, CXCL12, ZMAT3, NRXN3, TGFB2, RBKS,
STK32B, FLT3, SACS, RIMS3, GOLGA8H, DMD, PLXNB2, EPS8L2, P3H2, EDNRB, EXOC7, TERF2IP, ZNF83, OLFML2A, ZNHIT6, VEGFD, ACTC1, SOX17, SLC39A6, ZNF185, MET, BEX1, FNBP1, DUSP14, EIF4G3,
CD96, PRF1, PIGG, OBSL1, SNX1, MALT1, RCN1, PLCB4, ACAD8, BCHE, IDO1, TPM1, MICALL1, GZMB, PODXL, CSRP2, SCGB2A2, SKAP1, GZMA, FBLN5, GBP1, FASTKD5, ALDH5A1, TCTA, FDXR,
CD93, SEZ6L2, ATP2B4, BECN1, TXLNA, NTRK2, COL4A1, COL4A5, KRT17, NFIB, CCDC88A, ADGRL2, ARMCX2, FSTL1, NNMT, MPPED2, EDN1, KRT7, MT1G, PRAME, GPM6B, COL4A3, SERPING1, KANK1, ID4,
GRIA2, ABCB1, RBM6, SLC2A5, LGALS3BP, SSBP2, KCNJ16, AGO3, CP, COL3A1, CALCOCO2, ZYX, PNMA8A, GABARAPL1, ADAMTS1, ADCY7, CRYAB, NOTCH2, NOTCH3, CLK4, RECK, OXTR, SPATA20, LAMB2, BHMT2,
CD8A, HIBCH, CXCL13, TLE4, COL4A6, RGS2, TPM2, GZMH, MT1H, ZNF512B, ACADVL, USP24, ACKR1, EMX2, CYP26B1, KRT14, RND3, DSC3, HSPB8
